Organism: Rattus norvegicus
Source: Enrichr library TG GATES 2020
Set type: genes differentially expressed in rat or human cells and tissues after a compound
Resource: https://toxico.nibiohn.go.jp/english/

Genes (104):
Acly, Acsf2, Acsl5, Actg1, Alas2, Apol7a, Arhgap11a, Asns, Aurka, Bche, Bub1, C5h1orf50, Casp4, Ccnb1, Ccnb2, Ccnd1, Ccng1, Cdc20, Cdc25b, Cdca3, Cdkn1a, Chek1, Cidea, Clybl, Cmss1,
Creld2, Crot, Cry1, Csrp1, Cstpp1, Ddhd1, Dph5, Dusp6, Ednra, Eif4ebp3, Ero1b, Fam180a, Fasn, Fhit, Golm1, Gpam, Gpcpd1, Gpnmb, H6pd, Hamp, Hmmr, Hyls1, Il6r, Immp2l, IRGM1,
Irx1, Jun, Jund, Kcnk5, Kif20a, Kif20b, Klf3, Cdk1, LOC100909928, LOC100912167, Me1, METTL7A1, Mfhas1, Mki67, Cbfb, Nr1d2, Nr1i3, Nrbp2, Nrip1, Nuf2, Nusap1, Omd, Pbk, Pcp4l1, Pggt1b,
Pmepa1, Ppp1r10, Prc1, Proser2, Prss32, Psat1, Racgap1, Rapgef5, RGD1559600, Rprm, Scd, Sh3bp5, Skil, Slc25a25, Slc34a2, Slc39a11, Slpi, Spink1, Spring1, Sult2a6, Tcf19, Thrsp, Top2a, Trim59, Ubd,
Ube2c, Wfdc2, Wwox, Zfp874b

Gene set: 24hr cisplatin
